Gene list: Tacrolimus-134 mg/kg in CMC-Rat-Heart-1d
Species: Rattus norvegicus
Database: Enrichr library DrugMatrix
Set type: genes differentially expressed in rat or human cells and tissues after a compound
Resource: https://ntp.niehs.nih.gov/drugmatrix/

Up-regulated or higher (328):
Acaa2, Acadl, Acads, Actr10, Aif1, Ak3, Akr1b1, Akr1c14, Amfr, Ankrd13c, Anpep, Anxa1, Ap1s2, Apoo, Araf, Arl6ip5, Atp5f1c, Atp5mc1, Atp5mc2, Atp5mc3, Atp5pb, Atp5po, Atp6v0b, Atp6v1f, B3galnt1,
Babam2, Bag3, Bckdhb, Bhlhe41, Bola1, Bri3, Brox, Bsg, Bud31, C17h6orf62-ps1, C1qbp, Capn15, Cav1, Cbr4, Ccdc80, Ccl5, Ccnd2, Cd36, Cd63, Cdc42, Cdc50a, Cdkn2c, Cdv3l1, Chst10, Ciao2b,
Clns1a, Cmbl, Col4a1, Col6a1, Commd6, Commd8, Cox14, Cox18, Cox6a2, Cox7b, Cox8b, Cpd, Cr1l, Csrp3, Cstb, Ctla2a, Cul3, Cxcl11, Dab2ip, Dcn, Ddc, Ddx24, Ddx6, Dgat2, Dhrs11,
Dhrs7c, Dnajc15, Echdc2, Echs1, Eef1b2, Ehd2, Eif2s1, Eif2s2, Eif4a1, Emc3, Ephx2, Etfb, Faap24, Fabp4, Fahd2a, Fam89b, Fcgrt, Fmc1, Folr1, Fth1, Gabarap, Gadd45a, Gbe1, Gclm, Gdi2,
Glul, Gpcpd1, Gpihbp1, Gpx3, Gpx8, Grpel1, Gstp1, Habp4, Hddc2, Herpud1, Hibadh, Hikeshi, Hip1, Hopx, Hprt1, Hrc, Hrg, Hspb6, Hspb8, Hspe1, Ibsp, Idh3g, Ilk, Itpa, Ivns1abp,
Jtb, Kcnt1, Klf9, Kmt2b, Lage3, Lamb1, Ldhal1, Ldhb, Lias, Lmod2, LOC100125365, LOC100910973, Ltap1, Ltbp4, Luc7l2, Lyve1, Mccc1, Mdh2, Me3, Med1, Med21, Mfge8, Mgmt, Mlip, Mmp14,
Mmp15, Mrpl15, Mrpl16, Mrpl27, Mrpl28, Mrpl30, Mrpl32, Mrpl41, Mrpl42, Mrpl43, Mrpl53, Mrpl9, Mrps23, Mrps24, Mrps33, Mrps35, Mtarc2, Mtus1, Mylk3, Mypn, Napa, Naxd, Naxe, Ndufa3, Ndufa5,
Ndufb11, Ndufb5, Ndufb8, Ndufv2, Nedd4, Nedd8, Nid2, Nme1, Nme2, Nrep, Nsmce1, Numa1, Oas1k, Ostf1, Oxr1, Pcca, Pcmtd2, Pcolce, Pdcd6ip, Pdia3, Pdk2, Pex39, Pfdn1, Pfdn5, Pik3ip1,
Pkig, Pklr, Plaat3, Polr2g, Pop5, Postn, Ppa1, Prdx2, Prph, Psma2, Psma4, Psma5, Psma6, Psmb10, Psmb3, Psmb4, Psmb7, Psmc1, Psmc2, Psmd12, Psmd6, Psme1, Ptp4a3, Pts, Rab11a,
Rab29, Ramp2, Ran, Rangrf, Rapgef5, Rarres2, Rbis, Reg3g, Retreg1, RGD1561181, RGD1563521, RGD1565157, Rhoc, Rnaset2, Rnf130, Rock2, Rpl10a, Rpl12, Rpl32, Rpl39, Rpl6, Rps10, Rps17, Rps19, Rps20,
Rps3a, Rps6, Rpsa, S100a13, S100a16, S100a4, Sar1b, Schip1, Selenbp1, Selenof, Selenoh, Selenop, Selenow, Sert1, Sesn1, Sh3bgr, Slc25a30, Slc40a1, Slc48a1, Slc4a1ap, Smad5, Smim7, Snrpel1, Snx33, Sod1,
Sod2, Son, Sorbs1, Sparc, Spink8, Sptbn1, Srrm2, St3gal5, St3gal6, Stmn1, Sub1, Suclg1, Swi5, Sypl1, Tbca, Tcea3, Tcf4, Tie1, Timp2, Timp4, Tmed7, Tmem126a, Tmem256, Tmem38a, Tnfsf12,
Tnni3, Tppp3, Trappc6a, Trex1, Ttc1, Tubb5, Txn1, Txndc12, Tyrobp, Ubl3, Ubl4a, Ubqln4, Ugp2, Uqcc2, Uqcrc2, Urod, Use1, Uxt, Vamp5, Vim, Vps25, Vps29, Washc3, Wbp2, Wdr45,
Yipf1, Ypel3, Zfp36l2

Down-regulated or lower (272):
Psma1, Atp2b1, Guk1, Tagln, Crat, Txnip, Alox15, Nap1l4, Ccdc47, Tln2, Penk, Lum, Bmal1, Hadhb, Btg2, Alas2, Tpt1, Clic5, Pcsk6, Bzw2, Wdr1, Asic3, Hspa5, Mrps7, Rpl23,
Tns1, Agl, Map4k3, Pecr, Ehd4, Hnrnpk, Usp28, Clu, Ngdn, Klc1, Phldb1, Tmem65, Dyrk2, Mdh1, Spcs3, Cisd3, Slc12a7, Tjp1, Wsb2, Ctbp1, Tgm2, Ccn2, Ppp1cb, Inpp5a, Src,
Casq1, Eif5, Lrpprc, Ttn, Plcg1, Ndufb10, Ppfibp1, Akt2, Calm3, Slc35f5, Htra3, Ghdc, Ndufs2, Kcnk3, Cox5a, Tfrc, Rrad, Ywhah, Slain2, Cops9, Cnn1, Stard7, Hip1r, Gja1, Cisd1,
Gnb1, Abhd8, Acsl1, Ccng1, Depp1, Dlc1, Sdhd, Psmd4, Ntmt1, Mfn2, Hk1, Hspa8, Dlat, Dync1li2, Abra, Wdr83os, Tspan3, Hadh, Coa5, Gpc1, Nnt, Dennd5a, Fblim1, C7h8orf82, Htra1,
Katnbl1, Mrps16, Slc25a4, Ube2j2, Miga2, Ndrg4, Rraga, Tubb4b, Ppp1r14c, Atp5f1d, Vdac3, Rcan2, Hmga2, Dusp3, Cdkn1a, Lamp1, Hcfc1r1, Plaa, Cltc, Btf3, Tcp1, Psmd11, Hmgn3, Oxa1l, LOC120102456,
Mims1, Tuba1b, Myh11, Atad1, Bcas2, Anxa5, Gsta2, Akt1, Tpm2, LOC690109, Gnpat, Fbxw5, Pgm1, Pmpca, Nlgn2, Pkp2, Maged2, Mef2a, Babam1, Snx3, Hnrnpm, Cep85, Zfp36l1, Lman1, Trim72,
G0s2, Nptxr, Vegfa, Plat, Rab6a, Abi1, Pdp1, Kank1, Mtx2, Timm21, Rbpms, Rpl10, Macrod1, Psmd2, Ciapin1, Casq2, Kansl2, Pgap6, Osbpl9, Fam111a, Inha, Vps51, Shmt2, Ubqln1, Mpc1,
Dus1l, Slc16a1, Plpp3, Rnpep, Mtch2, Anp32e, Rack1, Pitpnb, Popdc2, Sltm, Egln3, Cpt1b, Itga7, Adora3, Sumo3, Rbpms2, Emc10, Myl3, Col1a1, Anapc5, Timm10, Pacsin2, Hnrnpa1, Mrfap1, Tomm22,
Dot1l, Dynll1, Vdac2, Slc38a2, Gmpr, Rhot1, Crym, Cdc5l, Slc25a3, Btbd1, Mrps5, Eef1g, Scp2, Pmm2, Nudt4, Ppif, Rps11, LOC685548, Arid2, Tsc22d4, Acta1, Vps4a, Fat1, Atp1b1, Map3k12,
Dnaaf9, Ndufs7, Csde1, Ppp1r3c, Eci3, Immt, Fhl2, Slc4a3, Hspb7, Nexn, Ckm, Atp5f1a, Timm17a, Cycs, Tacr1, Acadvl, Cryab, Rtl8a, Sirt5, Eln, Tpm1, Smpd1, Slc6a8, Fhl1, Psmd3,
Rxrg, Aoc3, Snw1, Pkdcc, Cavin1, Phb2, Hacd1, Scn7a, Cep19, Actn2, Pabir1, Ccn3, Ppp2cb, Sln, Serpini2, Alas1, Uso1, Pgam1, Sparcl1, Baat, Mrps18b, Egln1
